Organism: Homo sapiens
Source: Enrichr library LINCS L1000 Chem Pert
Set type: genes differentially expressed after treatment with a drug or compound
Resource: https://clue.io/

Up-regulated or higher (109):
AASS, ABR, ACO2, ADAM17, ADH5, ADRA1A, AGK, AKAP8L, AKAP9, AMZ2, ANKRD12, APEH, APOE, ARIH1, ASRGL1, ATP2C1, BAP1, BHMT, BMP10, BNC2, BSPRY, C11orf71, C1orf35, C5, CALM3,
CALU, CASP1, CCDC25, CCKAR, CCKBR, CCL25, CCR3, CCT8, CD81, CDHR1, CGREF1, CLASP2, CLN3, COLGALT2, COQ8A, CORO1A, CPN2, CRBN, CREM, CRKL, CXCL9, CYLD, DERA, DICER1, DMPK,
DMWD, ELP4, EP300, EPOR, EPS8, ERG, ERLIN1, ESR1, FOXJ2, FRS2, GAS2, GFI1, GMPPA, GPR22, HADHA, HEMK1, HLF, HNF4G, HNRNPH2, HSP90B1, IL16, IL17RC, INTS9, INVS, ITGB3,
JAK3, JPT2, KAZALD1, KIRREL1, LAP3, LIMCH1, LOX, LOXL1, MAU2, MELK, MVB12B, NOX4, NPBWR2, NR2F6, NREP, OTOF, PAGR1, PCDH7, PHGDH, PKP3, PMP22, PMPCA, PNLIPRP2, PTK2B, PTN,
RARB, RNF34, SH3BP5, ST3GAL6, TRAPPC3, VWA7, WASHC3, ZNF287, ZNF586

Down-regulated or lower (35):
C2CD2 LSR DLGAP1 CHRNA5 IGF1R TM4SF1 PSME2 CAMLG DEGS1 DOCK9 KRT31 DTNB C2 BBIP1 ITCH OXCT1 DUSP3 EGFR IPO13 ATF4 WNT7A FPGS KCNB1 LINC01565 BCAT1
ARID4B STAT5B ATP2A3 NRP1 ASB1 WSB2 LPCAT4 NCK2 CLINT1 CNIH1

Gene set: CPC014 HEPG2 6H-BRD-A59145032-10.0
